Organism: Homo sapiens
Source: Harmonizome dataset LINCS L1000 CMAP Signatures of Differentially Expressed Genes for Small Molecules
Set type: small molecule perturbation
Association: gene-small molecule associations by differential expression of gene following small molecule perturbation
Measurement: gene expression by L1000 assay

Increased expression (26):
CDKN1A, DDIT4, MCAM, IER3, SFN, CAV2, ALDH1A3, CDKN2A, ANXA1, MGP, HMOX1, CD69, C6orf62, CEACAM6, TSPAN8, PRSS3, WWTR1, EIF5A, ADIRF, IFI27, SKAP2, FHL1, ANXA4, EFNB2, CAV1,
CD52

Decreased expression (6):
JADE2, TNC, CA2, 1060P11.3, LTF, TIMM9

Gene list: BRD-K69888333_-666_A375_6.0_h_10.0_um
